Organism: Homo sapiens
Source: Harmonizome dataset LINCS L1000 CMAP CRISPR Knockout Consensus Signatures
Set type: gene perturbation
Association: gene-gene associations by differential expression of gene A following perturbation of gene B
Measurement: gene expression by L1000 assay

Increased expression (249):
CD9, HTRA1, CDH1, VCAM1, COMP, SFRP4, PFKL, NOTCH1, H1-2, AEBP1, GAS6, C2CD2, TPSAB1, LRRC15, ODC1, CTBP2, SLC3A1, BGN, LCN2, IPO13, GADD45A, LOXL1, SCUBE2, NBL1, MOK,
SNAI2, LGALS4, CA12, CHKB, NID2, WT1, COL10A1, TMT1A, NVL, CRISPLD2, DHCR24, PPP3CA, C3, VPREB3, SLC20A1, MAP7, TSPAN4, DCXR, PLXNB2, ADIRF, LAMP5, PRPF4, CLTB, JUP, JAG1,
CILP, TIMM22, PLAAT4, LRRC17, COQ8A, SH3TC1, AKR1C1, PTK2B, TOB1, CD79B, CDC20, PBLD, RUVBL1, RANGAP1, ACAT2, CD79A, FABP1, RPA3, CRISP3, PDGFRA, BLNK, ABCC5, FST, AKR7A2, RRAGA,
PPP1R3C, SGK1, CHEK2, ENO3, ISYNA1, MICAL2, VTCN1, TBC1D9, SUPV3L1, PWP2, P3H2, CXCL9, SRPX, PFKM, TSPO, SKIC2, DSP, JMJD6, SYNE3, DDAH1, TMEM158, SIK1, MIOS, NANS, TM7SF2,
IL1R1, TCL1A, CD19, AKR7A3, SPINK1, THBS1, PEG10, GSTM3, UCHL3, FRZB, EXOSC4, NNMT, PIEZO1, LYL1, SUGCT, ZBTB18, STEAP1, FAM53B, BICC1, CXCL12, IGFBP5, MMP9, RIPK4, PDGFRB, MMP1,
SDC1, ABCC4, ASPN, EML3, CRLF1, PLEC, PCCA, TUBB6, ZCCHC24, CEBPD, TGFB1, ID1, ATP2A3, ELN, TST, AKR1C2, DIPK1A, TSPAN12, TNK2, AKR1C3, SNRNP25, LAMB1, ADRA2A, PFN2, SERPINI1,
COA3, KRT5, LSS, AKR1B1, CHST15, PYCARD, HBZ, INTS1, FSCN1, THY1, AK1, ZNF423, BAD, CRYM, GNAO1, ADD3, FXYD2, PPP1R14B, COL11A1, NSMF, NUDT1, ACO2, HSD11B2, GPER1, MT1G,
DPEP1, SYNDIG1, PRKCI, SMTN, NXN, CKS2, CENPM, COL16A1, FAM162A, FTH1, FADS1, CD72, HAUS3, KRT20, SEMA3F, POLR2H, PRSS3, DAB2, MMP11, GPC1, TAX1BP3, BIK, HES1, EIF4A3, PRELP,
ELF3, SGCE, TECR, LEFTY1, ZNF395, INHBA, SCAND1, SCO2, EHD1, APOD, KRT14, COL5A1, CD22, ANGPTL2, DEGS1, GGT5, ANPEP, EFHD2, CLEC10A, HBQ1, TNNI2, POLR2L, HLA-DMB, FBLN1, CCP110,
EPCAM, CDKN2A, H2AX, GRWD1, LMNA, PTGDS, PIK3CA, PCYT2, DEFA4, VIL1, ZG16, JCHAIN, PITX3, PTGES2, NPC2, TGFB1I1, AREG, PLPP1, ATG2A, MSMB, LSR, ENG, MRPL18, GCAT

Decreased expression (250):
SSBP2, IFI44L, IFI27, LAMP3, PBX1, HOPX, FGF13, ABLIM1, OXTR, RGCC, ZNF652, SELL, GUSBP3, BEX1, ARID4A, NRN1, KRT7, PAK1, ITM2A, PLCB1, EDN3, IFIT1, ALDH1A2, AP1S2, TFPI,
CD99, BST2, ARHGEF3, HPGD, LGALS13, EGR2, NES, OAS2, FABP7, NEBL, ATF3, TAGLN2, AKAP8, GIMAP4, MBD1, GPC4, ACTB, LAPTM5, EIF4G1, ACP6, RHOA, TNFSF10, TYRP1, TACC1, CPD,
OAS1, MX1, PJA2, TUBB2B, NEK7, NCF2, TAF9B, SLC6A14, GSTT1, GTF2H2B, PRKCQ, BCAT1, B3GALNT1, PDZD2, ENO2, COPA, SRSF1, PRDX2, SOX11, TRAF1, CANX, TENT5A, MPPED2, GALNT7, CD53,
UBXN7, SPRED2, TARBP1, ANXA1, SLC5A6, IFI44, ANOS1, TGM2, CXCL8, TCIM, SRSF5, TFAP2C, SPRR3, FZD6, CHI3L1, ANXA5, SLC7A11, ZKSCAN1, DIO2, SCGB1A1, HACD3, GOLGA8A, IFI6, NIBAN1, AKAP12,
ARPC3, CCNG1, PTPRN2, SLC35E1, MFSD6, PSAP, GNAS, IFI16, SCD5, ASAP1, RBM34, KIF5C, ATP5MC2, GIMAP6, OPHN1, SERPINB4, BMAL2, COG7, FNBP1, ANXA3, VEGFD, ADA, FLRT3, PRKCH, PLEKHA1,
SRP72, DPYD, DCTN4, TMX4, S100B, SEZ6L2, PTPRZ1, DAZAP2, FMO2, MS4A4A, ZNF426, HERC5, GPR37, SERPINB9, ASNS, PODXL, RAB11FIP1, HMBOX1, PHF11, TACSTD2, MYO1C, ATXN1, MCL1, HLA-B, PLIN3,
PLCB4, ECHDC2, CD164, LY6D, RASSF2, KDM3A, IFITM1, NPIPB3, OXA1L, ENSA, LCP1, LMCD1, P2RX4, KPNB1, HERC6, ZMYND11, FZD3, MGP, CYP4B1, CDC42SE1, ALDH5A1, CD163, CASP2, GYPC, PCMTD2,
ZNF264, EXOC5, ADGRG2, TPM4, FABP4, TUBB2A, NR1D2, SERINC3, TRMT2B, CHRDL1, RDX, MAGT1, TNFAIP3, TOMM20, UBE2H, IDS, TGFBR3, PCSK1, CEACAM6, UQCRC2, ISG15, SPINK2, BEX3, TMEM230, FABP5,
GLUL, JARID2, C1orf56, MPHOSPH8, PYROXD1, MSX1, EMC2, DNAJC10, NPM1, SCAMP1, CHST11, CHD9, ATP2B4, ANG, CCR1, GRIA2, ALOX5AP, ST3GAL6, SCEL, CLIP1, PHACTR4, ADGRL2, TSPAN31, ADO, CRABP2,
DEFB4A, ID2, CD59, DST, MMP10, LAMA4, LYST, CFH, ANK3, ZNF136, LMO2, TMCC1, ATRX, ALCAM, KCNJ2, UFC1, AGTPBP1, PRKCB, MAN2A1, BEX4, OPTN, GCH1, FIS1, MYO5C, MAGI2

Gene list: KDM4B
lysine (K)-specific demethylase 4B.  (NCBI Entrez Gene Database, 23030)
Link: https://ncbi.nlm.nih.gov/gene/23030
